Gene list: Rpm exposure changed fold genes, PMC5772637 (Table3)
Species: Homo sapiens
Database: Enrichr library Table Mining of CRISPR Studies
Study: PMC5772637
Set type: hits from tables of published CRISPR screens

Genes (22):
ACTG2, ADM, ALDOC, ANGPTL4, ANKRD37, BHLHE40, BNIP3, BNIP3L, COXFA4L3, DDIT4, FOS, HMOX1, MT1X, NDRG1, PFKFB3, PFKFB4, PGM1, PLA2G10, PPP1R3C, S1PR3, SLC48A1, TMED10
